Gene set: dehydrocholic acid-5681
Species: Homo sapiens
Database: Harmonizome dataset CMAP Signatures of Differentially Expressed Genes for Small Molecules
Set type: small molecule perturbation
Association: gene-small molecule associations by differential expression of gene following small molecule perturbation
Measurement: gene expression by microarray

Increased expression (98):
UBXN1, ADAMTS5, BCL11A, LOXL3, HIC2, CEP295, TRPC1, DGCR6L, SIX3, OR10C1, TTC12, SLC7A7, SHOX2, ERCC2, E2F4, BCAM, NRN1, KCNH2, PARP11, AGTR1, ZNF79, TBCD, ASTN1, ZNF484, LILRB1,
DLX4, VCX2, ANGPTL2, RUNX1, CHI3L2, GRM4, SLC30A3, PSD3, ACVR1B, CYP27A1, ARSD, KANSL1L, CNTNAP2, ATXN2L, SRSF7, NPAP1, RGS5, CSPG5, PGLYRP4, BUD31, ZNF646, MMP16, IL17RA, AHSP, RASSF2,
SCRT1, CD6, ADAM8, DNAJC4, IRF2BP1, ALDH1L1, IL1B, SRC, PTPRD, SFRP4, CILP, ETV5, MMP3, UPK3B, ZFP2, DTX2, GPR157, FGF6, MYT1, GPR137, NOL10, SGK2, GYPB, SLC30A4, PITX1,
CDH16, LRRN2, ING2, SETBP1, NFX1, NTRK2, IGHM, KIR3DX1, SLC12A4, H2BC15, TAF6L, P2RY1, SIGLEC8, INPP4A, CSHL1, ITPR1, COL5A2, CCKAR, SLCO2B1, IGLV1-44, CXCR6, PRMT8, NYNRIN

Decreased expression (100):
ABCA12, ACTR3B, AFF4, ALS2CL, ANKFY1, ANKZF1, ARHGDIB, ARRB1, ARRB2, B3GNT4, BMAL2, C21orf91, CCNO, CCP110, CCZ1B, CDADC1, CENPQ, CFAP44, CHKB, CHMP6, CIC, CNGB3, CYP26A1, DGAT1, DRC8,
DTX4, EFNA3, ELOVL4, FAABTP, FAN1, FANCE, FKBP5, FSD1, GALNT12, GLI3, GPALPP1, GPR27, GPRASP1, GPX2, H2BC17, H3C2, HERC5, IFT54, INCENP, KCNK15, KLF11, KLF3, LARP6, LOC100286895, LONP2,
LZTFL1, MAP3K1, MDM4, METTL25B, MRNIP, NEK11, NOCT, NPIPB3, NT5DC3, NUP62CL, NXPE3, OCA2, OTUD3, PCOTH, PCSK7, PGBD5, PLCXD1, PLD3, PODNL1, RAB3D, RALGPS2, RCAN3, RPH3AL, RTL10, SHARPIN,
SLC68A1, SND1-IT1, SPAG4, SPRYD7, STARD5, STEEP1, SUV39H2, TBL1XR1, TBR1, TGFBR3, THAP1, TOP6BL, TREM1, TRIM25, TUBA3C, VIM, WDR33, XK, ZFYVE16, ZNF134, ZNF205, ZNF211, ZNF286A, ZNF606, ZSCAN26
